# TSHZ3

Organism: Homo sapiens
Source: CM4AI KOLF21J CRISPRi Gene Perturbation Atlas, Harmonizome

Up-regulated genes (251):
C5orf47, CCDC190, NPAS4, TEX26, PICK1, CRYAA, FGF13, LRRC38, CSRNP2, GOLGA8H, PFKM, RAB7B, REP15, GJB5, KLRF1, CIMAP1B, LCT, OR52E5, LAIR1, SLC47A1, C10orf67, TEX13C, ZNF562, IFNGR2, DRAXIN,
AGT, PKP1, BLNK, SLC22A11, FMN1, ITIH6, LY96, TMEM191B, WWC2, IL12RB1, OR52P1, EXD1, KLKB1, PCARE, PLGLB1, H1-8, MUSTN1, DERPC, MUC5B, CT55, BHLHE40, CNGB3, PHOX2A, LRRIQ3, CCR9,
OVOL3, PARP11, NDUFA1, LYZL4, SLC25A41, POGZ, GPR151, TMCO4, TMPRSS11F, C12orf71, PER3, FADS3, TXNDC16, KCNJ15, FOXR1, ELOA2, DLX2, PRB1, KHDRBS2, SIRPG, TGFBRAP1, NAALADL2, AK2, SLC4A1, BRINP3,
KIAA0513, SIRT2, TMIGD2, CSF1R, TP63, ACKR2, TSHZ1, C2CD3, FBXO40, PSKH2, CLEC4M, PCDHA1, ELF4, WNT16, CEP20, SPATS1, TAF4, PLEKHG3, SH3TC2, SLC26A3, CSF2RB, SNAI2, KCNS2, C20orf144, COPG1,
SLC22A13, WNT11, PCDHGA4, LOC122526780, DGCR6L, ZAR1, ZPLD1, OLFML1, ROPN1L, POU4F1, GPR55, ROPN1B, FDCSP, MS4A8, RAB6C, PIAS2, COL17A1, GATA4, CYP1A1, HTR3D, CDH20, CPA2, OTOS, ZNF236, HIGD1B,
ALLC, TCERG1, WNT10B, GPR26, CYP3A43, CD300LG, SOX3, EFCC1, ARSH, SBK3, CLIP4, CASQ1, PEAR1, ATP5MGL, TMEM115, SPC25, GIMAP4, ADCY8, LANCL3, GJA1, SBNO2, FCER1G, DEFB124, KCNK4, SACK1E,
MYO1A, NPIPA7, CCL15, HMBOX1, KARS1, AMER2, LEFTY1, PROZ, SIAH1, WNT8B, TBXA2R, ERP27, ORM2, HEMK2, HORMAD2, DDX52, TAS1R1, CXorf58, NPIPB9, TSPAN19, VWC2L, HUS1B, GREM1, TEKT2, ZFP92,
PTGER4, CPN2, C20orf204, H2BK1, C3orf22, CLEC5A, AGL, CATSPER3, SCRT1, SORBS2, TMIE, KHDC1L, HPN, DCHS2, CPHXL2, ACSM4, FOXF2, TMEM44, GJD4, ACTA2, EFTUD2, TEX13B, MAPRE3, RNF17, GAS2L3,
ODAPH, TFAP2A, ABCG5, KLHL33, MT3, MYOT, SPAAR, IGFBP7, SP5, RNF148, MAGEA3, ITIH4, SLC22A16, NT5C3A, IL27, SLC6A1, PSMA8, TMEM89, SPAG6, TNNI1, SLC26A4, DGKI, HELLS, SMIM32, C8orf34,
STMN4, KLHL41, DNAJB13, CLIP2, PITX2, P2RY13, EIF2S1, CPHXL, ROBO4, SIX6, DCT, CLXN, PATL2, NUBP1, ATG4B, OSR1, ING1, GDE1, C12orf56, RAD21L1, LGI1, KIF5C, CYP4B1, UPK1B, PLEKHS1,
NOBOX
